Organism: Homo sapiens
Source: DSigDB
Evidence: expression signature from Connectivity Map microarrays

Down in PC3 cells (1):
APP

Up in PC3 cells (2):
- PIP5K1A (phosphatidylinositol-4-phosphate 5-kinase type 1 alpha)
- PPP3R1 (protein phosphatase 3 regulatory subunit B, alpha)

Compound: pilocarpine
